Organism: Homo sapiens
Source: Enrichr library LINCS L1000 Chem Pert
Set type: genes differentially expressed after treatment with a drug or compound
Resource: https://clue.io/

Up-regulated or higher (92):
- ABCA5 (ATP binding cassette subfamily A member 5)
- ADH5 (alcohol dehydrogenase 5 (class III), chi polypeptide)
- AKIRIN2-AS1
- AKR1A1 (aldo-keto reductase family 1 member A1)
- AKR1B1 (aldo-keto reductase family 1 member B)
- ALDH3A1 (aldehyde dehydrogenase 3 family member A1)
- AMZ2 (archaelysin family metallopeptidase 2)
- APOE (apolipoprotein E)
- ARHGAP22 (Rho GTPase activating protein 22)
- ARHGAP28 (Rho GTPase activating protein 28)
- ARHGEF3 (Rho guanine nucleotide exchange factor 3)
- ARIH1 (ariadne RBR E3 ubiquitin protein ligase 1)
- ASIC2 (acid sensing ion channel subunit 2)
- ATP2C1 (ATPase secretory pathway Ca2+ transporting 1)
- ATP5F1D (ATP synthase F1 subunit delta)
- ATP5MJ (ATP synthase membrane subunit j)
- ATP6V1C1 (ATPase H+ transporting V1 subunit C1)
- C1orf35 (chromosome 1 open reading frame 35)
- C1QB (complement C1q B chain)
- C5 (complement C5)
- CACNB2 (calcium voltage-gated channel auxiliary subunit beta 2)
- CAT (catalase)
- CAV1 (caveolin 1)
- CCDC144A (coiled-coil domain containing 144A)
- CCL18 (C-C motif chemokine ligand 18)
- CCL25 (C-C motif chemokine ligand 25)
- CCR9 (C-C motif chemokine receptor 9)
- CDHR1 (cadherin related family member 1)
- CENPI (centromere protein I)
- CENPS (centromere protein S)
- CFH (complement factor H)
- CHMP6 (charged multivesicular body protein 6)
- CLDN7 (claudin 7)
- CLEC4M (C-type lectin domain family 4 member M)
- CNTN1 (contactin 1)
- CORO1A (coronin 1A)
- DICER1 (dicer 1, ribonuclease III)
- DKK3 (dickkopf Wnt signaling pathway inhibitor 3)
- DMWD (DM1 locus, WD repeat containing)
- DPM2 (dolichyl-phosphate mannosyltransferase subunit 2, regulatory)
- DPYD (dihydropyrimidine dehydrogenase)
- DSCR4 (Down syndrome critical region 4)
- DSG2 (desmoglein 2)
- DTL (denticleless E3 ubiquitin protein ligase adapter)
- EDEM3 (ER degradation enhancing alpha-mannosidase like protein 3)
- EML4 (EMAP like 4)
- EOLA1 (endothelium and lymphocyte associated ASCH domain 1)
- EPHA3 (EPH receptor A3)
- EPOR (erythropoietin receptor)
- ERLIN1 (ER lipid raft associated 1)
- F11R (F11 receptor)
- FAM149B1 (family with sequence similarity 149 member B1)
- FASN (fatty acid synthase)
- FDFT1 (farnesyl-diphosphate farnesyltransferase 1)
- FLJ42627 (uncharacterized LOC645644)
- FN1 (fibronectin 1)
- FZD1 (frizzled class receptor 1)
- GM2A (ganglioside GM2 activator)
- GOLGA2 (golgin A2)
- H3C11 (H3 clustered histone 11)
- HLF (HLF transcription factor, PAR bZIP family member)
- HNF4G (hepatocyte nuclear factor 4 gamma)
- HSP90B1 (heat shock protein 90 beta family member 1)
- HSPH1 (heat shock protein family H (Hsp110) member 1)
- IGHM (immunoglobulin heavy constant mu)
- IKBKE (inhibitor of nuclear factor kappa B kinase subunit epsilon)
- INVS (inversin)
- ITGB3BP (integrin subunit beta 3 binding protein)
- MELK (maternal embryonic leucine zipper kinase)
- MPC2 (mitochondrial pyruvate carrier 2)
- NFATC3 (nuclear factor of activated T cells 3)
- NUDT21 (nudix hydrolase 21)
- PAX8 (paired box 8)
- PHGDH (phosphoglycerate dehydrogenase)
- PLS1 (plastin 1)
- PMM2 (phosphomannomutase 2)
- POLD4 (DNA polymerase delta 4, accessory subunit)
- PPIL2 (peptidylprolyl isomerase like 2)
- PTK2B (protein tyrosine kinase 2 beta)
- RAC2 (Rac family small GTPase 2)
- RFC5 (replication factor C subunit 5)
- RNF34 (ring finger protein 34)
- SH3BP5 (SH3 domain binding protein 5)
- SLC14A2 (solute carrier family 14 member 2)
- SMC1A (structural maintenance of chromosomes 1A)
- SPDL1 (spindle apparatus coiled-coil protein 1)
- SYNGR3 (synaptogyrin 3)
- TCERG1 (transcription elongation regulator 1)
- TCP11L1 (t-complex 11 like 1)
- UBE3B (ubiquitin protein ligase E3B)
- VAV3 (vav guanine nucleotide exchange factor 3)
- ZNF586 (zinc finger protein 586)

Down-regulated or lower (14):
- KCNK15 (potassium two pore domain channel subfamily K member 15)
- ZWILCH (zwilch kinetochore protein)
- CRB1 (crumbs cell polarity complex component 1)
- ZXDB (zinc finger X-linked duplicated B)
- PRRC2C (proline rich coiled-coil 2C)
- SHB (SH2 domain containing adaptor protein B)
- NRSN2 (neurensin 2)
- ZXDC (ZXD family zinc finger C)
- SYNRG (synergin gamma)
- DDX47 (DEAD-box helicase 47)
- L1CAM (L1 cell adhesion molecule)
- ATP6V1D (ATPase H+ transporting V1 subunit D)
- ELAVL1 (ELAV like RNA binding protein 1)
- H2BC8 (H2B clustered histone 8)

Gene set: CPC004 HT29 6H-chloroxine-10.0
